# LJP005 A375 24H-GSK-690693-3.33

Organism: Homo sapiens
Source: Enrichr library LINCS L1000 Chem Pert
Set type: genes differentially expressed after treatment with a drug or compound
Resource: https://clue.io/

Up-regulated or higher (40):
C8orf33, TACC1, SLC26A3, CNN3, PRG2, DDAH1, MT1M, CXCL13, ORM1, MYBL1, LTF, FHL1, MICAL2, TFPI2, RGS4, AMFR, SLC16A1, MYC, CLDN3, SLC1A3, JUN, MAFF, EGFR, PAWR, AMD1,
ZBTB35, EIF5A, VAV3, GJA1, GADD45B, EGR1, CD69, NLRP2, CCND1, SUB1, ANXA1, C1orf115, FAR2, ST3GAL5, MPPED2

Down-regulated or lower (81):
- STC1 (stanniocalcin 1)
- TLR4 (toll like receptor 4)
- TRIM2 (tripartite motif containing 2)
- NR4A2 (nuclear receptor subfamily 4 group A member 2)
- CEP15 (centrosomal protein 15)
- STX1A (syntaxin 1A)
- IL1RN (interleukin 1 receptor antagonist)
- IER3 (immediate early response 3)
- GREM1 (gremlin 1, DAN family BMP antagonist)
- FN1 (fibronectin 1)
- CEMIP2 (cell migration inducing hyaluronidase 2)
- THBS2 (thrombospondin 2)
- MMP1 (matrix metallopeptidase 1)
- DUSP4 (dual specificity phosphatase 4)
- GDF15 (growth differentiation factor 15)
- KCNJ15 (potassium inwardly rectifying channel subfamily J member 15)
- CEACAM5 (CEA cell adhesion molecule 5)
- ASXL2 (ASXL transcriptional regulator 2)
- DYNLT3 (dynein light chain Tctex-type 3)
- COL15A1 (collagen type XV alpha 1 chain)
- A2M (alpha-2-macroglobulin)
- COL10A1 (collagen type X alpha 1 chain)
- RARRES1 (retinoic acid receptor responder 1)
- TNC (tenascin C)
- SPRR1A (small proline rich protein 1A)
- SVIL (supervillin)
- BICC1 (BicC family RNA binding protein 1)
- GPX2 (glutathione peroxidase 2)
- MAB21L2 (mab-21 like 2)
- AIM2 (absent in melanoma 2)
- SERPINF1 (serpin family F member 1)
- IGFBP5 (insulin like growth factor binding protein 5)
- LGALS3BP (galectin 3 binding protein)
- MLLT11 (MLLT11 transcription factor 7 cofactor)
- DHRS3 (dehydrogenase/reductase 3)
- COL6A3 (collagen type VI alpha 3 chain)
- SERPINB3 (serpin family B member 3)
- PHLDA1 (pleckstrin homology like domain family A member 1)
- CHGB (chromogranin B)
- HLA-DPA1 (major histocompatibility complex, class II, DP alpha 1)
- PLN (phospholamban)
- FZD7 (frizzled class receptor 7)
- PCSK1 (proprotein convertase subtilisin/kexin type 1)
- HLA-DMA (major histocompatibility complex, class II, DM alpha)
- COX7A1 (cytochrome c oxidase subunit 7A1)
- CD74 (CD74 molecule)
- RNF128 (ring finger protein 128)
- HLA-DQB1 (major histocompatibility complex, class II, DQ beta 1)
- MIA (MIA SH3 domain containing)
- S100A8 (S100 calcium binding protein A8)
- GLRX (glutaredoxin)
- REG1A (regenerating family member 1 alpha)
- DDX3Y (DEAD-box helicase 3 Y-linked)
- SULF1 (sulfatase 1)
- TOX3 (TOX high mobility group box family member 3)
- AHR (aryl hydrocarbon receptor)
- LAMB1 (laminin subunit beta 1)
- SDC2 (syndecan 2)
- WIPI1 (WD repeat domain, phosphoinositide interacting 1)
- ETV1 (ETS variant transcription factor 1)
- SPRR1B (small proline rich protein 1B)
- HLA-DQA1 (major histocompatibility complex, class II, DQ alpha 1)
- WNT5A (Wnt family member 5A)
- TNFRSF21 (TNF receptor superfamily member 21)
- MAPT (microtubule associated protein tau)
- EIF1AY (eukaryotic translation initiation factor 1A Y-linked)
- OSBPL10 (oxysterol binding protein like 10)
- MVP (major vault protein)
- TCN1 (transcobalamin 1)
- VCAN (versican)
- EPHA3 (EPH receptor A3)
- NID1 (nidogen 1)
- GNA15 (G protein subunit alpha 15)
- DEFB1 (defensin beta 1)
- CHN2 (chimerin 2)
- WFDC2 (WAP four-disulfide core domain 2)
- CAVIN3 (caveolae associated protein 3)
- ERBB3 (erb-b2 receptor tyrosine kinase 3)
- FGF9 (fibroblast growth factor 9)
- GABRE (gamma-aminobutyric acid type A receptor subunit epsilon)
- MMP2 (matrix metallopeptidase 2)
